# GSE169356 0 V 1 IVERMECTIN HUMAN

Organism: Homo sapiens
Source: Enrichr library RummaGEO DrugPerturbations 2025
Set type: genes differentially expressed after treatment with a drug or compound
Resource: https://rummageo.com/

Up-regulated or higher (945):
PLA2G12A, RGPD2, GPCPD1, UST, THSD4, BTAF1, FLRT1, STX3, CASK, CTIF, SLC45A4, TBC1D20, CLDN12, RAB3B, PARP4, MKX, TBC1D4, DNAJC10, ATF6, DAPK2, TJP1, BBS12, WDR45, FLNC, KDM6A,
IFI35, IZUMO4, PARD3, TP53BP2, PGPEP1, PLEKHA6, STAM2, BEND6, B4GALT1, CLCN3, SERP1, NQO2, FNDC3B, ADM2, AHCYL1, THRB, EPHX1, MAFG, RANBP9, FTL, PDCD4, TOM1, NBR1, ACSL1, TNFRSF10B,
CSRNP2, SLC25A36, CHST1, ADM, AP5Z1, KDM1B, VEGFA, TRAPPC10, SAMD5, GPNMB, YARS1, PCDHB16, COPA, FTH1, DYNC1LI2, PNRC1, CTAGE8, DLGAP4, TRIP4, SLC24A4, HLA-C, GCLC, PTPN13, OSER1, VMP1,
SH3D19, DSCAM, GRB10, KMT2C, IDUA, CYP1B1, TNKS, SUPT7L, MYO10, DNAJB9, FLYWCH1, PTPN12, PKHD1L1, WDR11, ZFYVE16, PBRM1, SLC7A11, RHOU, RTN4, SETD5, KLC1, ITGA6, PCYT1A, MGLL, SLC2A10,
SFTPA2, RNF170, SAMD4A, AASS, TTC28, BCL2L13, RNF146, HIPK3, DDIT4, CHMP5, NRF1, PPIB, ERLEC1, DNAL1, NCOA3, CDKN2B, SERPINI1, KLF3, TXNRD1, RBCK1, ARHGEF7, APP, SYTL1, HSP90B1, CLIP1,
PIP4P2, SOX5, STRN, TMF1, HSPA9, SPAG9, HSPA13, DRAM1, EDA2R, GAB2, MARF1, COG3, SANBR, TNKS2, HYOU1, ELAPOR2, RRAGD, PNKD, GOLT1A, ARFGAP3, TPPP, LRATD2, COG1, RBKS, ZNF77,
SNRK, CCDC85A, ZRANB1, LURAP1L, SCO2, TTC29, GTF2IRD1, FGF13, IRF2BP2, PANX2, FAM120AOS, WDFY3, ACAD11, STC2, RANBP2, TXNDC5, SRGAP2B, RAB39B, EDEM1, ZFYVE9, VPS8, MIGA1, HTATIP2, ECPAS, DLGAP3,
CDC42BPA, BEX2, TMEM45B, NEK11, ATXN1, ANO10, UAP1L1, IFRD1, HEATR5B, ERO1B, FAM161B, NECAP2, RALGAPB, NADK2, CYP1A1, ADRA1A, ZNF841, USP34, RAB24, TSKU, FNDC3A, BEX4, DDX17, FLCN, CHRNE,
JMJD1C, SERINC5, GULP1, STX16, TMEM267, TSPAN31, ZFAND1, SLC25A27, PRNP, CARS1, IRF6, SRP54, C17orf107, CDYL, CYTH1, TMEM67, AMFR, APOD, SLFN5, RBMS1, FYN, DIP2B, LRRFIP2, JADE1, SH3BGRL,
P4HA2, EPS8L1, SAMD12, RNASEH2A, LINGO2, TACC2, CD55, RGPD8, LMAN1, CAMSAP2, FERMT2, KLF4, C9orf72, STX1A, SLC16A1, XPR1, PPP1R15A, WHR1, PIP4K2A, KLC4, DCAF10, PXK, MID2, RAB6A, KIF21B,
ORAI2, RAB18, TPT1, ATP2C2, SEC11C, B3GALNT1, RPGR, GOLGA3, SUPV3L1, PCDHB6, ATF7, MYO5B, NUCB2, NECTIN4, ZC3H6, PTHLH, FEM1C, PTPRK, ABCC1, CLIP4, CKAP4, MRAS, TGIF1, FOXP2, LNX2,
TMEM120A, FHIP1A, FLRT3, ERP44, RCAN2, ZBTB48, ATF3, NCSTN, SOS1, MED13L, SNAP91, ZNF641, CTNNA1, HECA, STK32A, FZR1, PPP1R26, MFSD6, GTPBP2, KCMF1, LAMC1, SIPA1L1, NKAIN1, TSLP, GPR107,
SLC38A1, EFR3A, MKNK2, SGSM1, PIK3C2A, ZNF621, KIF5A, XBP1, MATN2, TTC39C, SEC24D, IBTK, MOCOS, EEIG1, NBEA, ARHGEF5, RPS6KA3, PPP2R2C, RPS6KA6, CHPF, JAK1, GSN, SPATA7, AK6, RAPGEF2,
AFF4, VRK2, BCL10, EPB41, PRSS23, ARL14EP, MFHAS1, PSME4, SLC43A1, MFN1, GALNT10, QPCT, ISCU, RGS16, SRSF11, SV2B, LRRC56, AFDN, TAB2, ROGDI, ARF1, PRODH2, CAPN7, RRBP1, ASS1,
HSDL1, WIPI1, LRIF1, SARAF, SLC7A5, JMY, TTC21A, UFM1, SEC63, SNX24, NIPAL2, TM6SF1, FPGT-TNNI3K, SRXN1, MEF2C, TSTD1, LARP6, COG6, RNFT1, PPP2CB, SEC61A1, EGFL7, GHITM, MEF2A, C1GALT1,
LMLN, SLC3A2, IL6R, USP24, TBC1D8, DYNC2H1, INPP4B, SCARB2, TMED7-TICAM2, ZCCHC8, LRRC37B, FAM135A, GNPDA1, BMF, MARS1, ARG2, SMURF1, SHH, SQSTM1, RFX7, SIAH1, MON2, CREB3L2, CEBPB, PLEKHH2,
STXBP5, LOC102724428, PARP8, ATP8B2, SEL1L, HSPA5, CAPN2, SLTM, TARS1, SLC30A1, MGST1, ISG20, MTHFR, AGR2, NIBAN1, NIT1, PHC3, ARRDC4, EIF3C, RAB43, AGAP1, PECR, GAPVD1, LRRC59, GDAP2,
TGFBR2, RBM39, SIPA1L2, ZMYM5, RAB27A, AQP12B, ZNF554, TES, RABL2B, UGP2, TNFRSF1A, NEBL, TIPARP, GIGYF2, SERPINE2, GAD1, MTO1, CEBPA, POPDC1, PYGB, TM9SF3, OGA, TMEM200A, PLPP2, ICA1,
ATP8B1, FOSL2, ESRP1, OGT, ARSK, PCDHB11, KLF15, FKBP14, HLCS, SERPINA1, WSB1, ANKRD42, REXO2, AMZ2, HS2ST1, TMPRSS4, TRAK2, RELN, MAPK6, TTC17, SERPINB8, ELOF1, XPOT, NARS1, LRIG1,
PTPRG, ADGRL2, ZFAND2A, RPS6KC1, ALDH1L2, EFNB2, ABLIM1, EIF2D, MARK1, TOX3, LHFPL2, ELF3, CYP2R1, MIA3, RAB32, ERAP1, VMAC, SNTB1, RNF44, HSD17B12, ATP11B, SH3GLB2, AAK1, IRS2, CAMK2D,
KDELR2, GMNN, SLC35F5, PRDM16, ZCCHC7, NFKBIZ, ARHGEF2, SARS1, DNAJC1, NRCAM, SH2D3C, CDC42BPB, HBP1, LDHD, FNIP1, CREBRF, ASAP3, ZER1, UBE2E2, YAP1, NMNAT2, CRB3, MMAB, HECTD1, CMTM4,
CSNK1G1, TTC1, SLC5A1, GNS, BRWD1, FURIN, SEC22B, ABTB1, WSB2, SH3GLB1, MCTP2, LIMCH1, PTPRJ, SUCO, PTPRH, PHLDB1, GFPT1, EPB41L4B, PTPRZ1, DGKA, ERGIC1, TMEM39A, RENBP, RMND5A, TBL2,
ZMYM2, CEP164, ACBD3, UGDH, RAB3GAP2, CCNP, THBS1, INTS6, WARS1, DIXDC1, SLC38A6, MBD6, BLVRB, EFCAB13, FBLL1, TCP11L2, CBX4, CDK12, TSPYL2, KCTD8, BRD10, TMED10, CCNDBP1, SLC30A6, DOCK3,
HMX3, PPARA, ADAM17, ANXA7, TRANK1, FLVCR2, STX4, ARPC1B, ERRFI1, USP40, PMS1, SLC31A1, INSC, UBE4A, SPRING1, BBOF1, RAB10, DDX49, SATB1, VPS13C, KLF7, ERN1, RTN3, GADD45A, PSD3,
RHBDD1, DMXL2, SLC33A1, BACE2, KDM7A, RAB3IL1, WDR19, FRY, B3GALNT2, CLDN7, LYSMD3, AGAP4, TCEA1, SESN2, LAMP3, SMAD1, MAN1A1, MKRN1, ANKRD33, LEPROT, HMOX1, BORCS5, KLHDC2, TTC39A, VPS37A,
ZDBF2, DMGDH, PGM3, MAN2A1, SOCS4, RAPH1, JOSD1, RREB1, CLASP2, ICA1L, NCOA7, UNC5B, MAP7, MTM1, CALCB, SIK3, HDHD3, ETV5, SELENOS, CEP104, PPM1L, RAB3GAP1, TMEM123, ENTPD4, SEC23B,
WDFY2, ADAM9, SPIRE1, ZFYVE1, AFF2, CAPN5, CALCA, AFTPH, SLC7A2, RNF19B, PCDH1, SLC49A4, DCTN1, OSBPL2, RCC2, DDX19B, IARS1, SH3BP4, DSTYK, SPINT1, NMRK1, IDH1, KDM5B, TNIK, STYXL1,
MYO9A, KLHL5, CEMIP2, GTF3C3, KLF13, TMEM125, NCKAP1, TSTD2, XIAP, CDON, RPS6KA2, RBL2, IER3, EIF5, LAMP1, ZFP41, NR2C2, SMOC1, AMN1, CPEB4, DENND4C, LATS2, VGLL4, SLC35D2, RBM5,
JDP2, TMBIM6, SETX, DMTF1, PHKB, NCKAP5L, ZFYVE26, UCHL3, WAC, CCPG1, CEP126, PEX5L, DACT1, ARFGEF3, PIKFYVE, BMAL1, MAP1LC3B, SGCE, PATJ, SLC44A4, CFAP73, NBPF1, TACC1, JRKL, PTPDC1,
SEPHS2, NT5C2, KLHL24, GCLM, VLDLR, MAL2, ABI1, CUX1, TRIM39, DHX58, KDM4C, JAK2, RNF103, RRAGC, FICD, HRK, STAT3, EIF2AK3, STK4, SVIL, GBE1, USO1, LPP, SERINC1, OTUD1,
CHAC1, TMC4, CT45A10, HOOK2, ITGAL, BTN2A2, SMIM10L2B, ALG2, NFIL3, SPATA18, PACSIN2, PRR15, NEK9, DUSP12, MCFD2, GARS1, PSMD8, DUSP4, NBPF11, ARRDC3, BBC3, RNF144B, SLK, RNF145, DUSP6,
EDEM2, SEL1L3, NAGK, TMEM87A, ANAPC16, ZNF274, USP8, BHLHA15, TRIM16, KLHDC10, ALCAM, OSBPL9, ARFGEF2, FYCO1, NBPF12, TUBE1, ZNF333, CAPRIN2, SETD7, PWWP3A, XRRA1, EPB41L5, CANX, TRIM66, GPR153,
ASCC1, DYNC1H1, CDKN1B, LYPD6B, CSMD1, P4HB, EXOC4, ABCC2, PLPP5, PARM1, METAP2, NR3C1, SPG11, ABLIM3, DOP1A, SCPEP1, SLC9D1, FRAS1, ADGRG1, IRF7, ALPK1, AIG1, APBB2, DLGAP1, TRIM56,
TAB3, S100P, PDE2A, N4BP2L2, PPWD1, ZNF419, INHBA, ARL8B, UBE2H, HEG1, MRC2, CLIC4, JUN, FIBIN, GOLGA2, NQO1, RSU1, AKNA, CASP8, RAB22A, MAN1B1, ATP9A, NCOR1, NR1D2, SLC7A1,
METTL16, SH3PXD2A, BTLA, CSGALNACT2, YPEL5, ANKMY2, CDK13, H1-0, NBAS, VWA7, TULP4, ARMCX3, FBXO42, PPM1M, CNNM2, HERPUD1, ACD, GABARAPL1, MTMR3, NPC1, TBC1D22B, PCDHAC2, MERTK, ZNF319, SDCBP2,
NSD3, SACK1G, PLEKHA8, MYO5A, PMS2, HIP1R, NFE2L1, LMBRD1, TLE1, ALS2CL, NUMB, USP54, DNAI4, ORMDL1, ARSA, RAB5A, LRP10, AMMECR1L, BCDIN3D, ZNF449, TXNIP, GDF15, SLC4A11, ESYT1, SLC1A4,
TFCP2L1, FOXC1, PCDHAC1, NKX2-8, ZFAND3, AHCYL2, CFAP263, DDIT3, GOLGA6L9, RTCA, XPO5, XPC, MARCHF6, ZSCAN30, EAF1, SLC35F6, GCC1, QSOX1, NUPR1, OSGIN1, TMEM154, CYP39A1, ZNF558, PCGF1, RNF14,
LMTK2, MMP1, ID4, ANXA2, TMEM260, TTC39B, COPG1, BLTP3A, RUNDC3B, FKTN, UBXN4, KLHL29, TINAGL1, SHC2, FAAH2, ALG11, IGF2R, TLCD2, CEBPG, MANBA

Down-regulated or lower (1492):
TAF5 GNPNAT1 NOP58 TUBB4B ZNF730 CENPI NAAA DBF4 CCDC85B LSM3 MRPL12 MRPL4 SH3BP1 ZNF107 FANCI COMT HSPA1A CYB5R3 UNC5C ATRIP UQCC2 MANEAL PFKFB3 TTLL12 POLD1
STUB1 MAGED1 GSTCD MZT2B SRSF3 PGM2 RBFA APLP1 DCLRE1B MCAT MRPL51 MRPL16 DHTKD1 RAN AK4 ZBED1 METTL26 EFCAB11 SSRP1 HNRNPA0 ABHD14A VDAC3 PFN1 C1orf159 DHX30
PDHA1 MRS2 MRPL3 BARD1 DHX15 PGRMC1 ARL6IP1 MXD3 ELAVL1 MARVELD1 CCND1 LRRC20 BIRC5 DPYSL2 COLGALT1 MDH2 METRN RUVBL2 TIMM50 ADO BRME1 PCDH7 PRADC1 ASRGL1 DHX33
UCK1 BCL7C NELL2 FIBP ATP5F1C NDUFA9 PAICS ECSIT HMGB1 POMK RUMY2 JPT1 RPS16 MAT2A HES7 SKA3 STIL PCNX4 TELO2 RXYLT1 CBX1 HAUS8 OAS3 SRMS SLC68A1
CKAP2 HADHA LRRC45 TMT1A ACBD7 DNPH1 HNRNPM CHEK2 POLA1 SELENON PSPC1 NUDT1 SMTN EFNA3 GNG4 INCENP KIF4A CDT1 TBCB NIBAN2 CDC25A LMNB2 MCCC2 DCK B4GALNT4
CCDC74A AHNAK SPC25 CHCHD1 GRK6 HEXIM1 PSIP1 MBOAT7 ARHGEF39 HPRT1 CCDC137 PARVB OAF NDUFAF4 NELFB USP13 CEP78 DHX9 GRIN3A ECHS1 SREBF1 UBQLN2 SUMO2 RFWD3 TFAM
CLPB CYB561A3 KIF18B ERCC6L NUTF2 PYCR3 QARS1 PHB1 NUDT8 ZNF684 SEPHS1 ECT2 GLYAT BPHL MGST2 TMEFF2 PARP1 CEP128 SAMD1 PLCB3 ICMT TFR2 DDN FAABTP PCDH10
PPM1N HMBS CTNNAL1 PLK4 HSPA1B PSMC3IP EPHB4 RBM3 REX1BD AKR7A2 PGAM4 SEC11A POGLUT1 NT5C GCHFR REXO5 DEPDC1 NDUFB6 PPP1R13L CASP2 C1QBP LRFN1 UBAP2L ELAVL2 PXMP2
HMGB3 SH3D19 SUB1 AVPR1A CSTF2T KNTC1 TEDC1 KIF15 CKS1B TOMM5 POLR3K ALDH9A1 RAB3A ZMYND19 TIMM13 TOMM20 ARHGEF26 BCL2L12 STMN1 RASSF3 IQCC MIPEP ARRB1 PNRC2 HNRNPA1
PGAM5 PRIM2 CSRP2 RPL7L1 ADGRB3 CHD1L L2HGDH GPR162 DNA2 MAGOHB LRP3 SAPCD2 CIAO2A LYRM4 CCDC28B RDM1 RFC3 EPDR1 PTBP1 RAD51 TRIM36 EPHX2 SOAT1 BANF1 ODF2
SLC16A10 TRIM49 DONSON DECR1 PIH1D1 CDKN2D HOXB13 PON1 SHROOM3 FAM89B FANCC RPUSD1 CFHR3 SKA2 PPIF HELLS NUP35 DHRS13 PAQR4 NCAPD3 FABP5 CYB5A FBL CDCA5 AGL
REEP4 C12orf75 DHODH GTF2H5 AK7 BCAT2 LARS2 NDUFA3 CCDC15 ANXA6 XRCC3 MMP12 HLA-DQB2 SLC27A3 PAM16 TUBGCP4 E2F3 MCM3 TYMS UQCRFS1 ZBTB45 RORB HPSE ANGPTL4 PTPRB
GTPBP3 RBBP7 TMCC2 KIAA1143 GOT2 CSTF3 ZNF718 NLN CALM3 ATP5F1D FIGNL1 PLCXD1 ESCO2 GCNT1 COQ3 SPIN4 KIF14 LOXL3 IDH3B TK1 BLM ZNF100 LIN9 PRDX3 CCDC134
FMC1-LUC7L2 GGT1 DNAJB6 TMEM145 FAM111B DSEL TBPL1 CA12 CILP2 DPEP3 EPN3 NPRL3 PTCH1 CENPO GEMIN4 UQCR10 DPP4 IDI1 LUZP2 TCOF1 HASPIN PMF1-BGLAP ADD3 LRATD1 SLC5A5
BCHE IGFBP3 ACAP3 S100A9 UQCRH NOP14 INSIG1 ATP5MF COX7C NACC1 MCMBP ARPC5 DMBX1 NME2 MSH2 FZD1 ASF1B GRPEL1 TIMCC NAA38 PM20D2 RFC4 SMC1A LRP12 TEDC2
PRPF38A NEMP2 CIAO1 MASTL BCAM FOXRED2 CENPU NCAPG SYTL2 MRPS34 VKORC1 KLHL23 ADISSP NUP160 DBT KNL1 CCT5 PRPS2 ZNF724 FUS CNTFR EPHA3 IQGAP3 KAT2A CDCA2
ZDHHC12 FKBP5 SLC2A12 MRPL11 SLITRK5 HIGD2A ACYP1 CMC2 BEND4 COL14A1 DLAT C9orf40 ANP32E KLKB1 TMEM97 TSPAN3 HSPB1 ZNF367 UCHL5 VSIG10L IKBIP FASTKD1 SMC4 DYNC2I2 LRP8
ZNF704 CELSR2 SNRPA1 HAUS1 CXCL16 ATP5F1A NHERF2 TRIM24 IGFBP2 UBR7 TIMM21 CBR3 TROAP RAD54B CGREF1 FKBP9 PDE4A GPAT2 TCAF1 SDHD DNMT1 TIMM8B RBX1 ACOT7 NDUFAF6
COQ8A ENO1 LRFN5 NDUFS3 PAPSS1 HSD17B10 RPA3 ANAPC5 NEK2 TMEM70 SRD5A1 CCNE2 RNASEH2A RUVBL1 DGCR6L RANBP1 PRAME RAB8A RAMP1 SFXN1 PHF10 RALY KCTD3 MCM8 CPAP
PDSS1 NEURL1 POMZP3 DDX39A ALDH5A1 SMCO4 SPIC PIGW ETFB UBE2C MYBL1 RNPS1 PPM1G IQSEC2 MSH6 ATP5MG VANGL1 RRP8 MEIOC ACACA FIRRM CCM2 TRNAU1AP GJD3 NIPSNAP2
DCBLD2 CEP97 DUT DSCC1 ROBO1 BSG AKR1C3 CKLF PPY UTP14A CKAP5 SLC35G1 ZNF92 EEFSEC TUBB ALDH18A1 CHEK1 TOB1 RFC2 PYGL SH3BGRL CENPF RUMY1 XTBD1 NDUFB2
MOSPD3 RRAD PPAN-P2RY11 ATAD2 H2AZ2 TOMM40 MELK NCAPG2 LINGO1 MCM10 IFITM2 E2F1 RTKN2 CD9 PRUNE2 ZDHHC18 SPC24 C5orf34 ARPIN-AP3S2 CHAF1B CDC45 RNASET2 CKMT1B STX2 STARD3NL
SBK1 LDLR PSMA7 CDC20 TMEM107 TXN2 NUF2 STON2 HAUS7 TMEM14A YWHAQ CCKBR PRPF4 SLC25A22 COPS9 AMOT SCD NME1 TSPOAP1 FBF1 C21orf58 LPIN1 SOAT2 NOP56 NUP155
IRF2BPL NABP2 ZBTB7A PPA1 AMER3 SIGMAR1 EHBP1L1 EIF4A3 CENPW ZNF736 GINS3 HMGN2 TMPO PODXL2 RMDN3 BCL2 KNSTRN TPM3 BMAL2 TMOD2 ASB13 HJURP NRARP DEPDC1B CKAP2L
UBE2L3 ABCB10 PAFAH1B3 CCT7 KIF24 TOMM6 SNRPA PHLDA2 KISS1R HIRIP3 PRR7 BORCS6 AREG KIF11 PRIM1 SLC5A3 MB NUP188 ADAMTS1 SLC25A5 SRRT SPDL1 TMEM98 RAB26 NDUFV2
TMX1 STARD7 H2AZ1 PHB2 FANCA RHNO1 ARLN ACADM FADS2 SRSF10 RBMX GATA2 MTFP1 CTXN1 KCNH6 GSTZ1 KYAT1 CCNB1 LONP1 SGO1 ZHX3 RNF220 ATP1A3 PRAC1 ASB9
ARHGAP24 COQ2 RNF157 MCM4 PHGDH FNDC10 CBX2 ENC1 HBQ1 CAMK4 PPP1CC MRPS11 ALG12 POTEF PHF19 GABRA1 PRLR CCT2 PCNT TRMT10C DCAKD FDPS ISOC1 SOX9 GPM6A
DHRS2 PBK ATP5MC1 STEAP1 PHTF2 PRKDC ERMP1 ATP6V0E2 TXNRD2 ANKRD34A ATPAF1 KBTBD8 NUP62 KCNH3 FANCM SOD2 NDUFB11 SYBU NDUFB5 NDUFA2 POLR1A SCML2 NSD2 SASS6 MRPL17
RAD21 UBE2E3 FEN1 HAT1 SNRPB CALM1 KRI1 GTSE1 TLCD1 CDK2 CNIH2 SLC25A3 PTDSS1 PRMT7 ERI1 TIMELESS TRPS1 GINS2 FASTKD4 CLU NASP SLC29A2 NDUFS5 ELAPOR1 SPOUT1
HIBADH SPAG5 CCNE1 SRSF2 NDUFAF5 GSTM4 REXO2 PLA2G3 TAF9B LPAR3 GTF3C6 FBXO5 GINS1 PPP5C PCDH20 NDUFA5 PDE3B ZNF738 TNPO2 PPIL1 NEIL3 CSPG5 SMYD2 ATCAY CENPC
AS3MT NUDT21 LAMTOR4 MRPL42 RRM2 AFG3L2 NAE1 TXNL4A BRCA1 TRAP1 TICRR ANAPC11 PIGU DKK1 CDH24 NPR2 SLC25A15 SRSF6 ERBB4 CPOX RNF168 ENDOG TUBA4A ELP6 B4GAT1
MCM6 NETO1 MCM5 CRIP2 DCTPP1 KCNK5 TBC1D24 RUMY3 SKIDA1 PHYHIPL GEN1 GMCL1 POLE2 NAT14 CPNE4 ETFA CCNA2 CIP2A GGH A1CF HMCES SFPQ FOLH1 EPB41L2 CDK5R1
PYDC1 NAGA CENPA ZNF689 SLC16A3 PEG10 SCGB1D2 IDH3A KIF23 MYH10 KHK LRRC8A CENPM PWP2 GDF11 NFKBIA NDUFA6 HNRNPF OGFOD3 TRAIP NDUFB3 NUCKS1 NUSAP1 MRPL18 FAM222A
ASIC1 ISOC2 GMNN DHCR7 STOML2 CRACR2B TMEM18 FOXO6 PMEPA1 RPL22 NENF DDX56 PRPF8 UBL4A CHDH TM7SF2 DDX54 FANCG MTFR2 UMPS ZFP30 CLMN CEP55 RPP25L DDX11
TOR2A CNTLN LGALS1 SPRYD7 CDH10 SAMHD1 TEX15 VASH2 ARPC1A PRPS1L1 RTN4RL1 IVD MIS18BP1 BRCA2 MATK CENPN POLR1B UBAC1 SNRPD3 GUCY1B1 PLEKHG2 FUNDC1 WDR76 SYNE2 POLE
THOP1 STARD4 CENPV ASPM PRC1 PON2 TOMM22 TACC3 ZNF257 POC1A EME1 ARTN AIRIM GGCT FKBP3 THOC3 CEP57L1 CENPK GABRQ MDC1 DTYMK ALDH7A1 TRIM59 SLC29A1 DFFA
WDR12 ILF3 CMPK2 CTPS1 TCF7L2 HSPA2 PCNA HNRNPR CCND3 CLCN2 FAM234B TCP1 RAD51AP1 HMG20B GAMT EPHA7 STIP1 PABPC4L CDH6 TTF2 HOXC12 LCMT2 CKS2 SLC44A2 GSE1
FLNA GPAA1 SCARA3 SNRPG LRIG1 ORC6 FOXRED1 MND1 RIBC2 JPH1 WDHD1 SSX2IP PAXIP1 MICOS10 NDC1 SLC19A1 MKI67 PSD4 UBTF SPTSSA CCT8 POLR1E TGIF2 SSTR1 ZNF829
NAB1 SKA1 PTRHD1 CENPL TRIP13 SMARCD2 TRMU NRSN1 DPYSL5 SNRNP40 PAG1 DCXR KHSRP NUP210 VPS13A MAD2L1 SCCPDH DNAJC9 CLDN4 ZNF180 PLXND1 DARS2 ELOVL2 GABRB2 SLITRK1
TMEM14C PSRC1 ELOVL6 CCDC85C CDC5L SUCLG2 PHF21B FOXA1 SDC1 NDUFB10 CASTOR2 C18orf54 NDUFAB1 SEM1 ADI1 ZNF620 PLEKHJ1 TUBB3 COX4I1 BUB3 MTBP SMPD4 IBA57 SRPK1 RAI1
CITED2 IARS2 SEPTIN2 FOXM1 SDHA PTTG1 STC1 CDCA3 GPSM2 PTPN14 PSMG3 RMI2 PODXL JPT2 DGUOK CEP15 MAGEA1 MYBPC1 C1orf116 POLK KLK4 PCDHGC3 YBX2 UBE2N USP18
AFAP1L2 LYAR TMEM64 PMEL SKI ZNF395 BUB1B SLC16A7 KIF2C MRPS27 GINS4 TLE2 WEE1 CCDC125 TTK TUB KIF22 SLC25A4 AURKAIP1 DIAPH3 SEZ6 HMGN3 NUP107 UTP4 DUSP9
ZBTB8B KLHL25 ADIRF STX10 PTMA TRIM28 HADH CS MYC MCM7 NCBP2AS2 H2AX UCK2 MSL3 SCIN MTARC1 AGPAT3 U2AF1 KAT5 DHFR HOXA13 MED11 EIF4B STMN3 TOPBP1
ARHGAP6 ITGB3BP UQCRC1 MPZL2 EBPL ELF5 E2F8 GTF2I MRPS26 CSE1L PRMT2IP KPNB1 CENPQ AHCY SRP9 RRS1 RAD54L PROC CLSPN IL1R1 SHMT1 PPIH FERMT1 ITGB1BP1 POLA2
RECQL4 CLN6 LDHB SACK1D CDK5RAP2 PCBD1 SLC6A6 AURKB MMS22L SDHAF3 COMMD4 NEK6 BRAT1 CCT6A TMEM129 DBR1 MRFAP1 GLDC PET100 ANLN ZWILCH AP2S1 KIFC1 CENPH ZGRF1
APLN TUBA1B MAGED2 BOP1 CDC25B MZT1 KPNA2 KRT19 NOXO1 ATP5MC3 MMD GSTO1 UBL5 NDST4 GJA1 COX7B PKMYT1 MACROH2A1 NLE1 ENHO ZNF850 HNRNPDL TOP1 WDR62 NDC80
GNPTAB RCC1 ZNF726 PKP4 ERH SSX2B C1QL4 MARCKSL1 CCDC138 PSMA2 HLTF ESPL1 CDKN2C H1-10 NDUFV1 ITPK1 C4orf46 NES RECQL SLC39A8 G3BP1 RBM8A GLYATL1 MGME1 LBR
SSX4B GLB1L2 ZNF695 DUSP2 PRR11 CNRIP1 EDN2 DCAF12L2 KANK2 SNRPE NPTXR HNRNPAB EXTL2 GUCD1 TMEM47 TFRC COX16 ALAD CAPRIN1 NHP2 TRIM3 TIPE1 ATP5PO MRTO4 NXPH4
SYN1 CENPB ZNF273 FSCN1 EIF3B RPL39L CDCA7 NUP93 ZNF789 SYNJ2 U2AF2 CHAF1A ARHGAP19 PATZ1 CDCA8 MRPS35 RMI1 OIP5 CDCA4 TMT1B CDC6 SNRNP25 UNG TNFRSF18 CDC25C
CBX5 ZBTB42 NRGN SHCBP1 HMGCS1 CDK1 THEM6 DCPS RAB33B CBLN2 TMEM201 SLC25A10 MMAB KHDRBS1 NTHL1 KIAA0930 KCNQ5 FASTKD5 RFC5 SLBP PCBP1 SIVA1 XRCC2 CALM2 ZNF93
SPPL2A MTUS1 PRRT1B TSFM HP1BP3 BACE1 DPYSL3 ATP1B3 NDUFS1 PTH2 TCF19 TSHZ1 DNAAF5 NUP205 PARPBP IMP4 HYAL3 TFAP4 HMMR PTGES LSM7 HAUS5 S100A13 EPHA6 P3H4
SAC3D1 TBCD DNAJC22 SRRM4 HAPLN3 TLE3 TBX22 ZNF473 TONSL NNT RGS2 KDM1A MYORG SSX2 LSM4 PDE12 BUB1 PRRT3 ARHGAP11A GATD3 ZNF385B CACNA2D2 VDAC1 GALK1 DHDDS
ZNF618 CTAG2 CD320 NR2F1 MYO19 CDC7 SNRPF CCT3 GCG TRIM14 MPC2 SRSF1 CHRNA5 TPX2 HYAL2 UQCRC2 OXCT1 NRM MEX3A CGN ACOT2 PKN3 UBE2S NELFCD ALDH1B1
SPATA33 HSBP1 DLGAP5 YEATS4 CCNF TARDBP BEND3 TRAF7 CYB5B IPO5 EXOSC5 GLO1 NFIX SLAIN1 LIN7A UBE2T BCLAF1 SMAD6 DTL NT5DC2 MRPS2 IL17RB VRK1 NOCT KIF18A
DBI CRTAP TUBA1A EXOSC9 CNTN1 PTPN18 NUP85 CPSF6 DNAJA1 MRM2 PRNP HDGFL2 IDH2 DSN1 ACSL3 SPDEF DDAH1 CFC1 DDIAS H3-3B NCAPH FAM81A RNF43 IMPDH1 FASN
LDHA TPGS2 CDKN3 NHERF1 SRSF7 PRKAR2B RNASEH2C GFRA1 KIF20A ALDH16A1 LMNB1 DHX36 RRM1 ENY2 MTHFD1 HOXA10 ADGRB2 PLK1 BRIX1 FN3KRP NEURL1B KCNMB4 ZNF771 FAM216A MIS18A
FANCD2 CRABP1 CCNB2 PRPF38B NAT8 PCLAF RBM14-RBM4 DHCR24 FLVCR1 TMEM237 CENPX UXT DAG1 BRI3BP HNRNPD MYCBP ZNF511 UHRF1 ZNF672 MAPRE1 GPD1L DGAT2 KBTBD6 PIMREG BRIP1
TOP2A TEAD4 PXMP4 INPP5B NCAPD2 TRERF1 ITPR3 SPINDOC AURKA DZIP1 CKB ATAD3A VWA1 SLC25A19 LAP3 SERBP1 VCF2 GALNT11 CLDN11 MRPS17 NUDT15 EFR3B MYBL2 FXN ATP5IF1
E2F7 HOXA11 YWHAH IMPDH2 RAD51D PDK3 CHPT1 SORD RAD18 CBX3 RACGAP1 E2F2 ELMOD1 COXFA4 KBTBD7 SNRPD2 VIL1 RPS15 TMEM160 CACYBP TOP3A POLD3 UGT8 MRPL20 P2RX5
FANCL ALKBH4 PTGR3 UQCC3 TMEM177 TFDP1 PKM ZWINT SSX3 EXOSC4 NKRF RCAN3 CBR4 CALB1 NEMP1 DPYD RAVER1

Study: GSE169356
